Gene list: BRD-A01593789_CHLORMADINONE ACETATE_MCF7_6.0_h_10.0_um
Species: Homo sapiens
Database: Harmonizome dataset LINCS L1000 CMAP Signatures of Differentially Expressed Genes for Small Molecules
Set type: small molecule perturbation
Association: gene-small molecule associations by differential expression of gene following small molecule perturbation
Measurement: gene expression by L1000 assay

Increased expression (19):
1060P11.3, ADH5, ADM, ATF3, CASP1, CLEC2B, CPA3, CRIM1, DKK3, FEZ1, MECOM, MKNK1, NXN, PCK1, RGCC, S100A8, SPON1, SST, TMEM41B

Decreased expression (19):
- TFF1 (trefoil factor 1)
- RARRES1 (retinoic acid receptor responder 1)
- MAN1C1 (mannosidase alpha class 1C member 1)
- FOLR1 (folate receptor alpha)
- PIK3R1 (phosphoinositide-3-kinase regulatory subunit 1)
- ETFB (electron transfer flavoprotein subunit beta)
- TSPYL5 (TSPY like 5)
- CYP1B1 (cytochrome P450 family 1 subfamily B member 1)
- GPX3 (glutathione peroxidase 3)
- RAD23B (RAD23 nucleotide excision repair protein B)
- TNC (tenascin C)
- TACSTD2 (tumor associated calcium signal transducer 2)
- SPDEF (SAM pointed domain containing ETS transcription factor)
- IGFBP4 (insulin like growth factor binding protein 4)
- SORD (sorbitol dehydrogenase)
- TBC1D4 (TBC1 domain family member 4)
- DNAJC12 (DnaJ heat shock protein family (Hsp40) member C12)
- OXA1L (OXA1L mitochondrial inner membrane insertase)
- RNF167 (ring finger protein 167)
